Organism: Homo sapiens
Source: Enrichr library LINCS L1000 Chem Pert
Set type: genes differentially expressed after treatment with a drug or compound
Resource: https://clue.io/

Up-regulated or higher (50):
TAFAZZIN, ITFG2, LSM14A, EI24, CCND2, CRYGA, TAPBPL, FSD1, COL4A3, RAD50, YME1L1, TM4SF1, CRYGB, RRAGA, RREB1, INKA2, P4HA2, PNP, APOOL, PRPF18, IL16, DYRK2, TAF1A, MARS1, H2BC4,
CPOX, SPINK2, SRC, GCLC, DSG2, BCL7C, EXOSC4, C1orf116, BRD3OS, SZRD1, NFKBIB, RPA1, CRYGC, RASL12, GAPDH, COPS8, SFRP1, DNMT1, SMNDC1, DYSF, RBKS, ELF5, ODR4, GMFB, PPP1R14B

Down-regulated or lower (29):
CYP17A1 LSR CELSR3 TM9SF3 CD3G DUSP3 CGREF1 MCFD2 CRADD ADCY2 HFE DDX27 GOLPH3 AMDHD2 FOXG1 BCAT1 GFI1B CAMSAP1 ATF4 CEACAM5 MYL9 ASS1 BCAT2 LDOC1 FMO2
CD58 CIAO1 BCLAF1 AKR1C1

Gene set: CPC006 PC3 24H-BRD-K35716340-12.0
